Organism: Homo sapiens
Source: Harmonizome dataset Carcinogenome Chemical Perturbation Carcinogenicity Signatures
Set type: small molecule perturbation
Association: gene-small molecule perturbation associations by differential expression of gene following small molecule perturbation
Measurement: gene expression by L1000 assay

Increased expression (15):
- SNAP25 (synaptosome associated protein 25)
- ARID5B (AT-rich interaction domain 5B)
- AGL (amylo-alpha-1,6-glucosidase and 4-alpha-glucanotransferase)
- ABHD4 (abhydrolase domain containing 4, N-acyl phospholipase B)
- SLC25A14 (solute carrier family 25 member 14)
- EIF1AY (eukaryotic translation initiation factor 1A Y-linked)
- KDM5D (lysine demethylase 5D)
- NSG2 (neuronal vesicle trafficking associated 2)
- RFC4 (replication factor C subunit 4)
- CDCA4 (cell division cycle associated 4)
- GSTZ1 (glutathione S-transferase zeta 1)
- KCNIP2 (potassium voltage-gated channel interacting protein 2)
- SNX7 (sorting nexin 7)
- FKBP14 (FKBP prolyl isomerase 14)
- USP9Y (ubiquitin specific peptidase 9 Y-linked)

Decreased expression (15):
- HACD3 (3-hydroxyacyl-CoA dehydratase 3)
- HMG20B (high mobility group 20B)
- COG2 (component of oligomeric golgi complex 2)
- KDM3A (lysine demethylase 3A)
- CD320 (CD320 molecule)
- MSN (moesin)
- KRT14 (keratin 14)
- TEX10 (testis expressed 10)
- POLR1D (RNA polymerase I and III subunit D)
- YME1L1 (YME1 like 1 ATPase)
- NR3C2 (nuclear receptor subfamily 3 group C member 2)
- PIBF1 (progesterone immunomodulatory binding factor 1)
- TIPARP (TCDD inducible poly(ADP-ribose) polymerase)
- KIF14 (kinesin family member 14)
- INTS14 (integrator complex subunit 14)

Gene set: CRCGN017_MCF10A.TP53.M_24H:B21
1-nitropyrene 11.01 um perturbation at 24 h in MCF10A.TP53.M (Carcinogenome)
